Set: TFAP2B
Species: Homo sapiens
Database: Harmonizome dataset CM4AI KOLF21J CRISPRi Gene Perturbation Atlas
Description: transcription factor AP-2 beta (activating enhancer binding protein 2 beta). This gene encodes a member of the AP-2 family of transcription factors. AP-2 proteins form homo- or hetero-dimers with other AP-2 family members and bind specific DNA sequences. They are thought to stimulate cell proliferation and suppress terminal differentiation of specific cell types during embryonic development. Specific AP-2 family members differ in their expression patterns and binding affinity for different promoters. This protein functions as both a transcriptional activator and repressor. Mutations in this gene result in autosomal dominant Char syndrome, suggesting that this gene functions in the differentiation of neural crest cell derivatives. [provided by RefSeq, Jul 2008] (NCBI Entrez Gene Database, 7021)
Set type: gene perturbation
Association: gene-gene perturbation associations by differential expression of gene A following perturbation of gene B
Measurement: gene expression by RNA-seq

Increased expression (198):
TG, SIGLEC9, ERVFRD-1, ABCA9, GPR12, CTXN2, THTPA, FOXA2, FBXO40, PTP4A1, NUDT18, OR2A42, IL5, APOC4, CD1D, ZNF534, IL21R, CES4A, TLCD2, FAM187B, LMX1B, DDX4, FSCN2, PCDHB14, GNA15,
TRPV3, ST8SIA4, IRX4, CLIC5, RASGRF1, OASL, UCN, LRRD1, FAM90A26, SLC5A7, CD6, GNAT1, CARD18, EGFR, CRH, KRT86, EDDM3A, PTGER1, UBE2U, GARIN6, OTUD6A, GFI1, GIMAP8, GFAP, SGPP2,
ATP8A1, PCDHB1, PAX2, HTR5A, MRPL45, PON1, CFHR4, ASB4, MLN, TAS2R60, IRAG2, MYOCOS, MATCAP2, ELOA2, H2BW1, SPEM2, TENT5D, DNAAF6, CPHXL, H3C13, IRF2-DT, ANKRD42-DT, WASL-DT, CIMIP7, LOC128125816,
SPATA22, TAS2R5, FRMD7, TAS2R31, RHOXF2, TRIM63, OR51B5, MYH13, SLC45A2, APOBEC1, NR0B1, VCX3B, GDF9, OR13H1, SMC6, SLC41A2, LY6H, GPR37L1, DRC11L, PTK6, MZB1, SLC52A1, DNAJC16, CYP2A6, MTRF1,
ANKRD60, CXCR5, DEFB107B, LCT, C20orf173, OR56A4, OR56A3, SPTBN5, STAB1, DCAF12L2, CIDEA, VAPB, TBC1D26, CYP4F22, TTC9B, ISL1, CNGB1, AGXT, TM4SF19, IL24, ADCY4, ESPNL, SERPINB7, ORM2, CISH,
SLC6A20, VAV1, ART1, B4GALNT2, SLCO2B1, UTS2R, TIPE2, TEKT1, CMPK2, POTEF, ST18, HTR4, KAT8, PADI1, ZPLD1, KCNK16, OR4M2, GGN, NPR3, SGCA, CLCN6, TMEM132C, TDO2, CAPS, ACOT12,
DIO3, MAGEA10, GRAPL, PIK3R6, POTEE, ASAH2, LAMP3, VTCN1, SAMD8, SPMIP3, DPH1, GSE1, PRH1, H4C9, PPP3R1, UBAP1L, CCDC192, SFXN3, PAX3, ATOSA, SLC25A20, SIRAL2, RALB, INPP5B, RECQL5,
PPARGC1A, RELL2, HNRNPM, SPRYD4, APOBEC3G, NUDT17, MTRR, SDCCAG8, ZBED8L, WWP2, HS3ST5, NANOS1, KNSTRN, TMEM234, KALRN, REX1BD, TSPYL1, CAPZB, CENPH, SEMA6D, ARL6, SPAG16, BCAR1

Decreased expression (93):
BST1, ICAM5, TMED6, FNTB, CIITA, ABTB1, PKLR, ECEL1, PRKCSH, CDCP2, ZMYND12, ACTB, MMP3, GPR34, REV1, BTBD16, ATP1A4, AGTR1, BSND, TSGA13, SPMIP9, TDRKH, CLEC19A, LMO4, C3orf80,
MEIKIN, CNOT8, SBK2, PCDHGB4, PLSCR2, GPR146, CA5A, ACSBG2, THBS2, TAFA3, LMOD2, SLC11A1, PSMB3, ERICH4, TTLL10, HAO2, BTBD19, EMILIN1, RHOF, STRAP, SMIM10, IPMK, LMO7, SF3B2, CPXM2,
MARK1, RASSF9, RPH3A, CAPZA1, ZSCAN1, EPHA5, ZNF765, PRRT2, POU6F1, AADAT, ATXN7, PLEKHO1, TP63, GPX4, TNFAIP6, NPIPB13, RAN, SNRPN, TRAPPC4, NDUFC1, PRDM11, SAXO1, POLR1G, MSC, ATP5MC3,
STAC, NOS2, TAFA1, ZNF230, PSTK, VDAC3, POLR2F, ICA1, FLNA, RPAP1, SERPINI2, NSUN6, AIMP2, MOCOS, CRB3, ZC3H15, TCP11L1, EVI5L
